Gene set: GSE185519 6 V 2 GILTERITINIB HUMAN
Species: Homo sapiens
Database: Enrichr library RummaGEO DrugPerturbations 2025
Study: GSE185519
Set type: genes differentially expressed after treatment with a drug or compound
Resource: https://rummageo.com/

Up-regulated or higher (689):
ACD, AOAH, ZNF91, REEP1, ATP8B3, SFXN5, FAM151B, KCNE3, RXRA, BACE1, SASH1, BEGAIN, SLC46A3, TET2, SLCO3A1, ZNF134, IQSEC2, ITGB2, MIMS2, HERC2, ZNF195, RALGAPA2, DNAJC10, RGS12, PLD4,
MAP3K3, PLPPR2, KIDINS220, LAMP1, CEP192, CCR2, CLTCL1, MLXIP, KCNQ3, CERK, FBLN1, CYP1B1, COL18A1, ZNF41, FSTL5, LINGO3, GLB1L2, ANKRD24, NPC2, RET, ZNF765, ALS2, GAA, CALCOCO1, SHISA2,
TBC1D2, C3, MICAL2, MIS18BP1, ANKRD18A, NACC2, SLC29A4, IL16, PDK3, SSBP2, ZDBF2, MFSD1, FGR, DGCR2, LAIR1, NHSL2, SIRPD, LGR4, NBPF19, ZNF385A, PEAK3, ZNF703, LAMP5, TRHDE, CAPN3,
ZNF266, ZNF211, PAFAH2, ARL11, CLEC12A, LPP, LGALS9C, TGFBR1, FGL2, SOS1, PRSS57, ZNF225, CD68, PLXNB1, MTURN, CYP2E1, RASA3, SLC66A1, FYB1, OSTM1, OR6C4, CLCC1, ZNF641, APP, MS4A4A,
BBS2, NOTCH2NLC, SECISBP2L, GCA, SIRPA, ZNF888, OFD1, GSK3B, ZMYND8, GANC, CEP135, PRAM1, KRCC1, GRIPAP1, NFAM1, SLC8A1, ZEB1, NCALD, FZD2, SELENON, MS4A6A, MS4A4E, RBFOX2, NOXA1, PCDHB14,
PADI2, MYLK4, KIAA0930, TMEM170B, SMCHD1, DPY19L1, EMILIN2, SLC25A42, ZNF717, TFE3, IMPA2, ZMYM6, TLR2, SIRAL2, NAGK, BMP8B, SEL1L, SRPX, TMEM205, WASF1, PIKFYVE, SLC2A13, CDH26, STK36, ABCG2,
B4GALT5, NME8, ZNF275, ROS1, SLC36A1, CROT, IL13RA1, MYO1F, PCDHGB1, CYBB, CHORDC1, GNPDA2, DAB2, PRKCB, HDAC4, UEVLD, TMUB2, PRRG4, GMIP, STIM2, ADA2, SERPINB10, CEBPE, ITM2C, ATRN,
DCBLD2, ARHGEF18, LGI2, SRSF8, FAM13A, KCNJ2, SEMA6B, ATP9B, CYTH3, SIRPB2, DPYD, INSR, MS4A3, ARHGAP27, NEIL3, ZFYVE28, CDH4, ZNF226, IFT27, CYP2S1, OPA3, EXD2, TRIM36, RETN, ZMAT1,
SCGB3A1, SPNS3, COL25A1, MAP4K1, ATP6V0E2, PIP4P2, RNASE6, MAP3K11, GNS, ZFYVE26, GOLGA3, PROSER1, OR2C1, CRYBG3, KCNJ9, CD38, PDXDC1, PTPN2, SAMHD1, GLT1D1, TTC7A, TRIQK, TWSG1, NR1I2, RNF146,
MICALL2, SLC15A4, SEC16B, ZNF234, PTAFR, PCDHA6, MCMDC2, CHI3L1, SLC35A1, MTMR4, NXF3, ARTN, ZNF613, EARS2, TNFSF13B, ZNF367, AAK1, KCNK13, CACNA2D3, CD302, MGMT, ZC3H4, SPOPL, SEZ6L2, LYZ,
KCNA2, FAAP100, CSGALNACT1, ZNF710, ZNF302, TRMT10B, HAL, PIK3CB, NLRC5, RABAC1, FNIP2, DPEP2, IQGAP2, OSBP2, OLR1, LSP1, PRLR, TBC1D8, TLR6, KCNA3, PM20D1, ZNF205, CCDC14, LPAR4, CTSA,
VPS35L, MEFV, ZNF554, ALAD, UGGT1, ACSM3, PM20D2, RGS18, ZNF212, KCNJ12, ANO5, NAGA, TUSC1, HIPK1, M1AP, CCDC159, MGAM2, IGF1R, ZNF845, TMOD1, PTPRB, RNF166, SPACA5, CLEC11A, RCAN3,
SERPINB8, HSDL1, GLIPR2, KDM5A, GRID2IP, AK4, TSPOAP1, RNASE3, TANC1, ANKRD44, ZNF84, ZKSCAN4, ZC2HC1B, DEF8, SH3RF1, CHFR, TRIM14, HRH4, ERN1, ETDA, BLVRA, SLC45A4, SIGLEC14, ELOVL2, NCOA4,
ATP13A4, RSPO4, ZNF8, ZNF772, CXCR2, TNRC6B, CTSO, MYO9B, ANKRD22, ZNF345, ANKK1, TTF2, DOK7, SYCP2L, FRY, SERPINB2, CLOCK, NBEAL2, EFNB1, IRAK4, ACER3, CILP2, VAMP1, ZNF317, ZNF680,
MANBA, TRAM2, SLC12A2, MEGF9, LAPTM4A, CLEC16A, CST3, LIN7A, ZNF488, OS9, INTU, ELOVL3, L1TD1, ZNF569, PON2, BRPF3, SLC39A11, PLXND1, KDM2B, RBMS2, DUSP18, SLC5A2, SRD5A2, ITGB7, RPS28,
ZNF274, COLGALT1, ZNF202, ZBTB16, WDR81, ACCS, SLC27A3, TASL, SLC31A2, TMSB15B, PDE3B, PRCP, LPIN2, SIRPB1, CLCN7, PNPLA4, SLC35H1, PRICKLE1, TENT5A, KLHL29, ZNF438, GALNS, PPP1R21, PCSK7, PRSS12,
WASHC2A, TLE4, CCDC88B, RNF130, UPK3A, ITPR2, ADCK1, BASP1, H2BW2, FYRD1, ARMC7, CD84, LEPROT, GRN, BPI, CORO2A, ZNF614, AZU1, RNF150, DNAJC5, CLN3, SH3BGRL, KCTD12, SFTPA2, APLP2,
ORMDL1, PBXIP1, KBTBD11, GPR162, PLAC8, MAEL, RNF141, SLC4A8, DMXL2, SCGB2B2, IL6R, OCRL, BMPR2, MAN2B1, PRRT4, TTC12, LAMC2, SHQ1, CLPTM1, PRTN3, TSGA10, RAB37, P2RY8, AIF1, PTGER2,
BRCA2, TSEN34, NHERF1, SLC22A15, SUPT5H, MSRB1, HDAC6, BMAL2, ILDR2, SLC8B1, FANCB, PMFBP1, RAB3D, MPPE1, HECTD1, CLN5, FAM135B, TFEC, GRID1, ZSWIM8, SIGLEC6, CELSR1, ZDHHC23, PTPN3, DYNLT5,
MLC1, GM2A, UNC13D, GXYLT2, HEXD, SYNPO, SWAP70, KLHL33, FAM219A, FAM43A, SPART, POMGNT2, ZNF185, LRRC25, ZNF575, ANKRD62, LRTM1, ABCA7, LIN7B, TFPI, DAPP1, MILR1, TMEM50B, ATP6V1C2, PTPN12,
CCNA1, DIRAS3, CPM, SLC22A4, PTPRJ, S1PR3, TMTC2, RYR2, EPS15L1, ALDH4A1, AKAP13, FGD2, DGKZ, TDRD7, GLYAT, ZNF808, CA5B, CRTC1, PSTPIP1, NPIPA3, LAPTM5, MYSM1, RCOR1, DOCK4, ARID5B,
NOMO3, WASHC2C, CES1, ZNF586, MGST1, GPR141, SLC25A20, ARLN, C1orf162, MYO18A, MMP28, DENND1B, LONRF3, RAD9A, BRIP1, ARAP1, NOL4L, RHPN1, FLCN, C16orf96, NFE2, HMGN3, TOM1L2, CSGALNACT2, SLX4,
FOXN2, PROC, CFAP44, P2RY6, LYST, FER, WDFY3, CEACAM4, LMLN, SGK3, IRX3, HHLA2, ST3GAL6, GDPD5, POMT1, PINK1, CCDC149, HSPA4L, DOK6, ARSD, COL4A1, ZNF605, CD93, LMF1, KCNS3,
ZNF333, GPR160, OBSL1, THOC1, EVI5L, EMC10, FGB, PTGES2, SLC44A1, KLHL42, RBL2, ASAH1, ANAPC4, GGA2, ARHGEF11, CASZ1, WNT7B, ABCA5, SORL1, TSPAN14, MAPK14, USP48, ZNF417, TTC14, CDC42BPB,
RAPGEF2, MAN2B2, SERINC5, WWP1, GEN1, P2RY2, PCNX4, USP20, ZNF714, ITGA4, SLC12A9, POFUT2, PTCH1, ROCK2, CEP19, CD244, NAIP, ATP6V1A, ARHGEF10, ZNF28, CC2D1B, ARHGAP1, IL6ST, ZNF350, ARHGAP32,
SOX13, ANO9, PLCL2, VIT, ENPP3, SMIM8, ZNF778, PRKCA, NAV3, GOLGA7, LPXN, ABTB1, PTGDS, AP4B1, BMP2, SSH3, JARID2, EPHB6, LMO4, IRS2, ZFHX3, CEBPD, UXS1, WDFY2, VMAC,
SAMD15, SDCBP, MAP3K5, IGSF6, EEPD1, THBS4, ZFYVE16, CFLAR, ZNRF2, VPS53, CYB5A, TMOD2, CLASP2, CYBC1, MNDA, SESN3, PIWIL4, PECAM1, POU4F1, CEP164, LAMP2, F13A1, MGAT4A, PGAP1, FCGRT,
ZNF83, ALCAM, PAQR8, JAML, NUDT16, LRRK2, HGSNAT, CCNYL1, GAPT, TEX2, TNRC6C, ONECUT2, ABTB2, PBX2

Down-regulated or lower (1489):
CCDC69 XBP1 TBC1D28 SOX12 TRAP1 PRKCSH ABI2 UTF1 UBA2 FKBP4 RSL24D1 LDHA RBMX NAB2 ZNF536 GTPBP2 PAIP2 PYCR1 VEGFA ABCE1 B4GALT3 ASIC1 TUBE1 KCTD15 ISCU
MEIS1 DUSP6 STC2 EIF1 CIB2 GAPDH DBN1 FSCN1 YARS1 BCAT1 ST6GALNAC2 FYN SLC38A1 RHOBTB1 PDLIM1 GTF2F2 GDF15 COPB1 CSPG4 TMEM268 AHR ELAPOR2 SLC22A16 NUP54 NFATC1
PTPN14 CHPF NSMF ZFR GJA3 MYOG AGK F2RL3 C3AR1 CD70 GPC3 SNX9 TMEM273 HS6ST1 MID1IP1 MFNG GPR84 SLC6A12 SBF2 IFNGR2 EIF2S3 SPRYD3 ATF4 TMEM231 SOCS1
UBE2D2 TNS1 RELB FCMR ZCCHC10 TRIM25 SLC18A1 EVI2A EMID1 CD44 MAN1A1 VLDLR SLC19A1 PPM1M HLA-DQB2 ANKRD28 SLC1A4 ST8SIA5 AEBP2 DENR VWF NSDHL IGSF1 PLEKHA4 UTP14A
OPRK1 AACS ALDH1L2 PSMB8 RHOT1 CSNK2B TOMM34 H2BC5 QRSL1 KIF13B NOTUM USP27X CCR7 ASNS POLRMT HPRT1 TMEM69 CABLES1 GOLPH3 PCDHB16 UBE2L6 FBXO45 HVCN1 RIPK2 POLR2H
TNFRSF8 TAPT1 RAD54L CTBP2 APBA2 EIF3C TERF2IP LGALS12 MRPS27 LPO PLXNB3 VARS1 DLL3 SUSD3 PTMS KRT81 PTK2 RTN2 PTGR1 EXO5 TAF4B COMMD3-BMI1 LPAR5 UTP18 ICOSLG
LRATD2 ARHGAP6 MCOLN2 SUN1 GYPC NOLC1 DNAJB6 NCS1 CFH NDST1 HAUS4 DNAJC1 PABIR2 KIF21B LTC4S ATP5F1A TIMM9 AXL CDK7 CSF1 SIGMAR1 PTPN7 APOL1 IFI35 FXYD5
VPS51 WBP4 DLX3 GGT5 PPP1R3G IL4I1 UTP6 AKR1A1 MRPL50 DNAJA2 SDAD1 MEF2C PLIN2 SREBF1 IL18R1 GRPEL1 ADGRG1 EPOP DLAT F2R SNTB2 GMPS GPN3 CCT3 IFITM1
SRP72 OCIAD2 DNAAF5 UFSP2 HNRNPLL TCP1 CDCA7 TNFAIP8L2-SCNM1 ZNF618 RAB6A HS3ST3B1 NPM3 ARID3B SURF2 TNNI3 P2RX7 GRHPR SPATA31C2 LCP2 TRPV2 AXIN1 RALA RAB4A CHCHD3 CRLF2
DBNDD2 CCNG1 APOL4 EPS8 RAB17 AK6 MACO1 RCN1 ZNF395 CREB3L4 RRN3 TSPO GPT2 KIF2A KCNH8 SERPINH1 SLA2 PACSIN3 LILRB1 LCN9 CCND1 RAMP1 SUGT1 SH3D19 HEXIM1
RER1 YARS2 THOC7 MTRF1L HELZ2 SUGP1 DHRS3 PGK1 DNAJC21 MAT2B UBE2B CCDC28B KHDRBS1 OCSTAMP NPM1 ST6GALNAC6 CACNA2D4 CYTIP PTPN6 PDCD2 MFSD12 ARRB1 CORO1A PGAP2 NDFIP1
CCR1 ADAM28 NOL7 CHMP5 TNIP1 HDAC7 NUP155 IL21R GALM RNF138 CCDC43 RNF14 PUS7 MAT2A CISD2 C1orf198 MTRR HLA-DRA ELOVL6 NTSR1 RRP12 NCOA3 MAP4K2 HARS1 AOC1
TRPT1 PPDPF CCPG1 KANK2 IL23A EXOSC1 SH3TC1 VASP IFRD2 NFIX GAS2L1 SHMT2 HRC ZNF512B KLHL23 FOXP4 THG1L MEAK7 ZHX1 NOP14 MRPL30 CDT1 HSPA9 SRMS IGSF8
RDH11 PCBP1 MAP2K5 LPIN3 PNN HIP1R ZCCHC8 ZNF787 SLC38A2 WDR74 UQCC6 SH3BP1 BCL3 MRPL3 VDAC1 ADORA1 MGAT4B HIC1 SLC25A25 ST6GALNAC4 IFITM3 CWC27 PDE4A GRPEL2 SLAMF7
ETF1 COX7A2L CAPN1 IFIT2 DDX19B IRF1 LPAR6 LRRC43 PELP1 GALNT1 HOMER1 PPA1 RNF157 STRBP TARS1 CCT2 HCK PLA2G4C MKKS FCGR2B CEACAM21 CCL20 POLR1E MRAS RNF145
SLFN5 ABCD1 TWF2 SUPV3L1 EXOSC8 PAIP1 EIF2B3 WAS FXR1 GATD3 HEG1 NOP58 WDSUB1 PACC1 DDN ZNF24 STK32C HNRNPA1 PEG3 ZNF622 FDFT1 CSTA HOMER3 PARVB SLC2A3
ARC NVL THEM6 SEPTIN8 PFKFB2 KDSR CCND2 RTRAF URGCP-MRPS24 HAX1 ZNF518B IRF2BP2 DERL3 HSP90AB1 DCSTAMP LFNG SLC13A3 SLC7A1 COMT ADM2 PINLYP CYB5R2 CAMKK2 COL27A1 ARF6
AHRR CCN2 OSCAR IFIH1 NUDT4 NR2F6 EIF3G RNF125 PRR3 NDE1 ANK2 CCNB1IP1 NUDCD1 HES6 HSPD1 SLC25A4 EDIL3 SPIB SLC16A1 KCNQ4 GTF2H3 RPL37 RAB34 RHOBTB3 KDM7A
RNF19B HOXA10 DHX58 NELFA LOC102724560 LYAR IFI16 TENT4A ALOXE3 DDX1 PPP1R18 DDX10 MRFAP1 DNMT3B MTHFD1L PSME2 ULBP1 SLC25A1 HTRA2 PDGFRL MAGED2 LINGO1 B4GALT1 MB STK25
MYC SIAH2 TSC22D3 CEP120 PCGF6 NCAPG ELP3 PLAUR PDGFA TRIM7 GBP5 COA6 ZNRF1 PPM1E VAV2 C5orf22 HLCS RBM15B SOCS2 STK39 PHB2 PLEKHO1 NAXE MAML2 LRP12
DDX60 SAR1A IFIT1 FASTKD3 SLC43A1 PHLDA3 LAMC1 IFNB1 POLD1 SHISA5 PLEKHH3 IFRD1 C1QBP ZCCHC3 PKN3 LRRC26 ACSL3 TKT TXNIP IQCF6 TUBA1A GLS2 BANK1 SAMSN1 KYAT1
WDR46 CTNNAL1 PLB1 SERGEF MOV10 MAK16 HOXA5 IKZF2 ENPP2 ARHGEF3 NPIPA9 PEMT XKR8 PTP4A3 TMEM209 PLIN4 CYTH2 RAD50 TRIB1 PSTPIP2 RGCC DDX59 GEMIN5 ANXA11 ATF3
EXOSC9 KLK10 IER5 PDPK1 LONP1 FOSL1 NUP58 RIN3 BATF3 ACSL5 SPTBN4 TLN2 ANXA2R PTDSS1 AGXT SORT1 IRF4 NDUFAB1 SPINT1 PITPNM2 GLRX3 HSPA13 PFKM MRPL10 CSNK1A1
IMPDH2 OLA1 STEAP3 IL12RB2 SLC12A7 SLC1A5 DHX30 TSEN15 CRIM1 POLD2 PVR PMAIP1 LYRM4 ERV3-1 SELENOF FADS2 REXO4 CCNH TRIP10 EBI3 NT5M SELENOK ISG20 RBCK1 CD48
PSME1 PTER APOC1 DUSP14 PECR XPOT EGLN1 RPS20 ARIH2 SMIM26 KREMEN1 ADSL PEX5 PSMG4 MYO6 KCNN4 PRKRA MTX2 GRB10 MRRF DUSP4 PLD6 CNOT12 GJA1 PHLDA2
F12 PFKP CCT4 PLXNA1 KCNG1 UBE2I CSRNP1 KRT18 INPP4B RAET1G ADORA2A COMTD1 TMA16 CCT5 COL26A1 FAF2 CCL28 KRT86 SLC35A4 EMP3 C5AR1 TTC38 GNA15 EPRS1 LAP3
GNPDA1 CCT7 CCT8 SERBP1 HINT1 PPTC7 CDC42EP1 TMEM87A R3HDM4 SOCS3 DR1 NEDD4 RRAD BHLHE40 CCDC51 CCDC86 IL2RG PMP22 LMAN1 PUS3 SLC6A8 RCC1 ARHGEF7 MRPL36 CENPH
LLGL1 HDIP1 HMX3 PGAP3 FCER1A IDH3G MRPS30 SORBS3 CD99 DPEP2 HSPB7 DPYSL2 AARS1 ADAMTS14 SARDH HERC5 F8A1 CHCHD10 DIAPH1 RPL4 AIDA MAPKAPK5 EBF3 ASCL2 EXT1
GOLGA2 FAM241A PSMF1 NUP88 MDK SLC30A5 POLR3C SNU13 URI1 CXCL11 RTCA SMN2 FAHD2B CNIH1 INHBE BTBD1 SUOX APOC2 DDX50 RAB31 LETMD1 MREG HSD17B12 MYOM2 STOM
BRD9 CNDP2 AMOTL2 MMP14 SSR1 DACT3 DDIT4 ARHGAP44 TXK ISG15 ERGIC1 IL31RA SLC39A14 HERC6 CKB PDCD1 FPGS FZD9 KLHDC7B IL12RB1 PARP2 ALDH3A1 CISH TEX264 PSAT1
ITPK1 CST7 SENP6 HSD17B8 STON1 PDE1C ADCY8 SLC7A11 LY6E GOLIM4 LHX6 SHLD2 MPLKIP WDR41 CD163L1 DIMT1 TBC1D16 ETV4 NEMP2 DACH1 HLA-DRB1 COPS2 HOXA9 ATAD1 KSR1
RBM22 NOB1 PARP9 TP73 NLRP12 HBQ1 ATP9A KLF9 NCOR2 ZNF530 CTTN RGS8 CNPY2 WARS2 YBX3 FCER1G OASL TCOF1 FKBPL ACY1 MPO ANKRD55 MARCKSL1 NMI YPEL3
ABHD17C TBCA COPA TSPAN4 FDX2 RBM34 PRPSAP2 AP2A2 ANAPC10 PLEKHA5 PCBP2 CNBP NECTIN2 RASAL3 LCLAT1 BEND6 APOBEC3C LZTS1 CD83 QSOX2 APBB1 NLE1 PMPCB RIOX2 LDHB
MTREX STAT1 APOO CRTC3 BCKDHA CDH24 RPS14 TAC4 ZCCHC7 RUBCNL LOC102724023 TGFB1 UXT MUS81 SLC27A2 CLPTM1L CUX2 ARFGAP3 LEPROTL1 DST CEP72 LOC112694756 SYTL3 OTOF PFDN2
KPNB1 FCGR2A AGPAT5 GBP2 KGD4 SMN1 GNL2 DYNC1I1 GAMT WDR43 RNF144A EIF4EBP1 CDK8 TBC1D15 FBXO16 PAG1 EIF3J ADRA2C C5orf15 PIM2 CHST7 PLEKHG5 FBXO17 VDAC2 HIGD2A
FLOT1 GSDME SESN2 CARM1 SH3PXD2B PAICS SSR3 IL2RA CSRP3 ECI1 ADAMTS10 HSF1 IVNS1ABP RNASEH2A HMGN4 BLMH ICAM2 CFAP96 ENO1 NR4A1 RLIM IFIT3 CEBPG SLC38A5 SMARCA5
SLC39A1 ARMCX6 GEMIN2 P3H4 USP3 IKZF5 PROK2 VGF SYF2 VSIG2 IGFBP4 TOMM22 NAT14 PCLAF DPYSL3 ERC2 LYRM1 UTP4 BRIX1 IGLL5 STK40 FCGR2C TMEM154 UBAC2 BIN2
WHR1 TXLNG PEA15 FAM162A EPSTI1 ALOX5AP CCL5 RAB33A SLC6A9 MRPS31 SARS2 C17orf75 DHODH RHOC IER2 MAP2K1 PLEKHN1 PLSCR1 HPCAL1 RPP40 IL7R SLC38A9 DROSHA BIRC7 COL6A1
SCO2 SEC11A RBM38 NHERF2 HADH FDPS DPH5 RANBP9 SERPINE1 CCNC CTDNEP1 DAPK1 DALRD3 IFI44 TRIT1 RPS6KA2 NAT10 H2AC6 EIF2S2 FMNL1 PCDHB11 MAN1C1 ERFE SNRPN UQCRC2
ATIC DEMA1 JDP2 DHRS13 USP32 BEX2 SUB1 LIPN SH3RF3 ZNF532 PDCD6 F8A3 WWC1 NFKB2 BLOC1S4 TOB1 ZNF485 MLST8 TPD52 EPHB3 ORM1 MTHFD2 SMAD2 SERP1 S100A10
SMIM3 FAM20C PHLPP1 NUDT5 ACAP1 TTC19 KIZ PLAU PNMA1 PRNP SCRN2 ASGR2 PSMA1 TMEM267 OSBPL3 TACC2 KLHL13 PHF10 NIPSNAP2 EXOSC4 ECHDC3 EIF4H CDRT15L2 CCDC85B MAPK11
EIF4EBP3 EIF3M VWA7 PRDX1 RPL32 PA2G4 PLP2 MICOS10-NBL1 RIOK3 RPL10A GART EPHX2 MYL6B DLX2 SMYD2 APOBEC3G SPHK1 TYRO3 SORD PNRC2 DYRK4 IFI6 MRPS15 TMEM102 TMUB1
CCDC59 ANXA6 DCP1A CCM2 PUS1 TBX21 SERPINB6 PDLIM7 SLC7A5 SNAPC1 NCR3 SARS1 LYPLA1 CTSH UCHL5 SDC2 QNG1 CAB39L CXCL10 NXPH4 ARRDC4 SFXN1 CAMLG CISD1 RAB10
INPP1 DOK7 NRROS SINHCAF PRPS2 LMO2 ALOX12 ARL8A EPB41L1 PKN1 ARHGAP23 SET ZPR1 RPS23 ZFP36L1 TLE5 MED10 COPG1 AASDHPPT DNAJA3 VENTX GSPT1 TVP23B MAFF AKR7A3
SDC3 CBX4 RNF187 TRIB3 LTAP1 WARS1 CHAC1 UTP15 RPF2 PRAG1 GOLGA8Q CDK14 IFIT5 GNG8 NEFH GNL3 KARS1 TMEM14C NEXN HLA-B EGR1 CDC37 PRKAA1 RAPGEF4 CLIC4
ITPRIPL1 RTN4R RHEX SHB CARS1 SMYD3 ADNP2 KCTD17 RACK1 DARS1 DZIP1 LSM8 MAPK3 GDI2 UBXN1 SKIL PTPN13 SARAF PKM EFNA5 SLC25A15 ANGPT1 CBR1 F8A2 TEX10
SSB MSX2 PARP12 APEX1 SNX25 EPB41L4B ECH1 XAF1 CAMTA2 RCOR2 GBE1 HMX2 TRIP6 FERMT3 NRTN PAPSS1 CD55 CGREF1 SARNP MX1 FAM89A CD3D CIMAP1B CDHR1 GPHN
SOAT2 UAP1 S100P COPS6 PXMP2 SPTB CLIP2 CEBPB GPRC5C PRDX5 GARS1 NOA1 GGT1 RABGGTB VEGFB ALG5 INO80B ZYX TMEM161B BBC3 PSMB9 CA9 LSM2 HSD17B6 ACBD6
APOL6 PCK2 EIF2A EEF1A2 L1CAM SURF6 NRARP OTUD7B ZNF219 IRF2BPL SPRY1 HSPA4 UPB1 SPIN3 SH3BP5 AGAP1 CPED1 TMEM97 PNCK IL32 TEAD3 C2CD2 CCNI SLC16A3 ARHGEF2
RAP1GDS1 ADGRE5 HCAR2 ASPNAT USP18 CDPF1 ZBTB35 TTC33 SEC14L2 GMDS SATB1 IRF7 TFAP4 PBX3 JUP RFTN1 POLG2 FARSB LARS1 BCL2A1 RBFA SLC3A2 IL15RA AARSD1 IPO4
OPN3 KLF16 CD151 ETV5 LTBP3 DEAF1 ACTG1 NOG PCBD1 SYNGAP1 EXOSC5 RSAD2 APLN SLC25A6 MLXIPL OAS3 CLYBL TOMM20 GUCY2F ARMH1 MTFP1 DUSP12 COXFA4L2 YOD1 DYNC1I2
IQSEC1 LIMD2 ZNF683 IARS1 DHX57 ZNF282 C9orf40 MAP1LC3B GNAS ERAP2 TNNT1 DTNB FAF1 TSPYL1 BOP1 SLC6A13 PYGL PHETA1 TTC28 JAG2 PHYH NCK2 SLFN13 SH3BP4 MCCC2
TUBA8 PFKL C5orf34 GFER SMIM10 RAD23A MIER2 TMEM135 DDX56 PPP1R27 NMD3 MARS1 COL4A2 QPRT CSTF3 WNT5B HOXA7 RPRD1A RRP9 KCNQ1 NES PLPP7 DESI2 CMTM3 ICAM1
LRPPRC GALE ZNF598 LEO1 XIRP1 PLCXD1 RSL1D1 CALCOCO2 CHST11 NAP1L5 CCDC71L HOXA3 SRP68 ATP10A SF3A2 JUND HSPB1 NKIRAS2 ADPRM KCNMA1 EPS8L2 PHKA1 TERB2 DRC4 CASP3
GPX7 PALS2 ITGB5 NEU4 C11orf96 ATG12 GGPS1 PHGDH WDR70 NCAM2 FAM53B CCDC92 KLK1 HOXA11 MMGT1 HIPK2 CAMK1 MYOF CGAS ANKH NAMPT FCRLB DCTN4 DLGAP4 INO80C
CARD10 MIX23 POLR1D NARS1 TCEA1 LRRC8D CTNNA2 PRKCQ CYRIA CDC23 NAA50 IL3RA AKIRIN1 MICAL1 ATP5MF-PTCD1 MRPL45 LIMA1 PRELID3B THAP4 PLEKHF1 AMIGO2 BTN3A3 VKORC1L1 CD300A MTMR12
RNF41 NDUFAF3 MAGEF1 MAP2K2 SLC39A4 OGFRL1 REXO2 ELP2 PSPH SLC7A8 CPZ GP9 UBE2V1 SIGLEC7 METRNL ADORA2B TENT2 BAG6 SH2D2A ST3GAL4 CMSS1 ZNF664 PDCD7 PUM3 CMPK2
SPRYD7 ATF5 DLX1 TOX2 GALNT14 ASS1 ZNF296 PDGFB DYNLT3 MATK DCTD SPNS2 ZDHHC21 OAS2 AGMAT NSUN2 PPP2R2D RNPEPL1 RFX3 BTK TIAL1 OAS1 GCAT KAZALD1 STK10
MRPL4 SLC71A1 CENPV COL8A2 NECAP2 CWC22 IFI44L FBXO31 RTL8C PGAP4 PRR7 CTBP1 STX1A CCDC74B TRIM16 TMEM161A SRI NSA2 SLCO4C1 PLEKHG3 RPL17-C18orf32 STK24 RTP4 EIF3D HMGA1
ADGRG3 IL18 SNX2 NDUFAF2 DNAJC7 SCD PFDN4 RAD17 RRP1B DLGAP3 TXNL1 NDFIP2 CORO7-PAM16 AIFM2
